BRD-K03857568_1-Methyl-3-nitro-4-p-tolylsulfanyl-1H-quinolin-2-one BRD-K03857568_HCC515_6.0_h_10.0_um
Homo sapiens, Harmonizome dataset LINCS L1000 CMAP Signatures of Differentially Expressed Genes for Small Molecules

Set type: small molecule perturbation
Association: gene-small molecule associations by differential expression of gene following small molecule perturbation
Measurement: gene expression by L1000 assay

Increased expression (24):
HMOX1, 1060P11.3, AEBP1, TSPYL5, SLC7A11, ABCG2, DNAJB1, NQO1, JMJD6, FOS, DCN, MXI1, HSPA1A, HSPA6, PDLIM5, SRGN, QPRT, PLIN2, GMPR, TXNRD1, LMO2, SMAD3, TIPARP, RHOB

Decreased expression (24):
- S100A2 (S100 calcium binding protein A2)
- KRT23 (keratin 23)
- RBP4 (retinol binding protein 4)
- XIST (X inactive specific transcript)
- GZMB (granzyme B)
- SEMA3C (semaphorin 3C)
- GABRP (gamma-aminobutyric acid type A receptor subunit pi)
- KRT7 (keratin 7)
- MUC5B (mucin 5B, oligomeric mucus/gel-forming)
- DKK1 (dickkopf Wnt signaling pathway inhibitor 1)
- IGHM (immunoglobulin heavy constant mu)
- KRT17 (keratin 17)
- KRT6B (keratin 6B)
- RAD23B (RAD23 nucleotide excision repair protein B)
- CCND2 (cyclin D2)
- SDC4 (syndecan 4)
- SERPINA1 (serpin family A member 1)
- TRIM29 (tripartite motif containing 29)
- LMO4 (LIM domain only 4)
- KRT19 (keratin 19)
- SERPINB5 (serpin family B member 5)
- ENC1 (ectodermal-neural cortex 1)
- RGS2 (regulator of G protein signaling 2)
- SOX9 (SRY-box transcription factor 9)
